# Carbamazepine_A-172

Organism: Homo sapiens
Source: Harmonizome dataset Tahoe Therapeutics Tahoe 100M Perturbation Atlas
Set type: drug perturbation
Association: gene-drug perturbation associations by differential expression of gene following drug perturbation
Measurement: gene expression by RNA-seq

Carbamazepine perturbation in A-172 cell line (Tahoe Therapeutics)

Increased expression (100):
- LOXL2 (lysyl oxidase like 2)
- AKAP12 (A-kinase anchoring protein 12)
- ABCA1 (ATP binding cassette subfamily A member 1)
- KCNMA1 (potassium calcium-activated channel subfamily M alpha 1)
- SPTBN1 (spectrin beta, non-erythrocytic 1)
- SOD2 (superoxide dismutase 2)
- COL3A1 (collagen type III alpha 1 chain)
- OGA (O-GlcNAcase)
- MYH9 (myosin heavy chain 9)
- CALR (calreticulin)
- TRIO (trio Rho guanine nucleotide exchange factor)
- FBN1 (fibrillin 1)
- VIM (vimentin)
- FLNB (filamin B)
- APP (amyloid beta precursor protein)
- TNIP1 (TNFAIP3 interacting protein 1)
- SEPTIN9 (septin 9)
- PLAT (plasminogen activator, tissue type)
- DLG1 (discs large MAGUK scaffold protein 1)
- THBS2 (thrombospondin 2)
- TNFRSF10B (TNF receptor superfamily member 10b)
- NAV2 (neuron navigator 2)
- BHLHE40 (basic helix-loop-helix family member e40)
- FLNA (filamin A)
- AKT3 (AKT serine/threonine kinase 3)
- HSP90AB1 (heat shock protein 90 alpha family class B member 1)
- SBF2 (SET binding factor 2)
- NFE2L1 (NFE2 like bZIP transcription factor 1)
- CANX (calnexin)
- ATP13A3 (ATPase 13A3)
- SPTAN1 (spectrin alpha, non-erythrocytic 1)
- KDM3A (lysine demethylase 3A)
- SLC5A3 (solute carrier family 5 member 3)
- IQGAP1 (IQ motif containing GTPase activating protein 1)
- CTSB (cathepsin B)
- SCD (stearoyl-CoA desaturase)
- COL5A2 (collagen type V alpha 2 chain)
- BNIP3L (BCL2 interacting protein 3 like)
- MSI2 (musashi RNA binding protein 2)
- HLA-E (major histocompatibility complex, class I, E)
- FNBP4 (formin binding protein 4)
- CDPF1 (cysteine rich DPF motif domain containing 1)
- AUTS2 (activator of transcription and developmental regulator AUTS2)
- PTMA (prothymosin alpha)
- ZEB1 (zinc finger E-box binding homeobox 1)
- BACE2 (beta-secretase 2)
- P4HA1 (prolyl 4-hydroxylase subunit alpha 1)
- TMSB4X (thymosin beta 4 X-linked)
- WDFY1 (WD repeat and FYVE domain containing 1)
- PPP1R15A (protein phosphatase 1 regulatory subunit 15A)
- DPYSL3 (dihydropyrimidinase like 3)
- HUWE1 (HECT, UBA and WWE domain containing E3 ubiquitin protein ligase 1)
- P4HA2 (prolyl 4-hydroxylase subunit alpha 2)
- PFKP (phosphofructokinase, platelet)
- GOLGA4 (golgin A4)
- ARRDC3 (arrestin domain containing 3)
- YEATS2 (YEATS domain containing 2)
- FNIP1 (folliculin interacting protein 1)
- PLEC (plectin)
- SLC39A11 (solute carrier family 39 member 11)
- HDLBP (high density lipoprotein binding protein)
- DDIT4 (DNA damage inducible transcript 4)
- PDXK (pyridoxal kinase)
- IGFN1 (immunoglobulin like and fibronectin type III domain containing 1)
- SIPA1L3 (signal induced proliferation associated 1 like 3)
- C1D (C1D nuclear receptor corepressor)
- HIVEP2 (HIVEP zinc finger 2)
- DIP2C (DIP2 acetate--CoA ligase C (putative))
- OPTN (optineurin)
- SLC25A37 (solute carrier family 25 member 37)
- STK10 (serine/threonine kinase 10)
- MARCHF6 (membrane associated ring-CH-type finger 6)
- MBNL2 (muscleblind like splicing regulator 2)
- SFTPA2 (surfactant protein A2)
- MLLT10 (MLLT10 histone lysine methyltransferase DOT1L cofactor)
- HNRNPU (heterogeneous nuclear ribonucleoprotein U)
- LASP1 (LIM and SH3 protein 1)
- SLC22A23 (solute carrier family 22 member 23)
- CD109 (CD109 molecule)
- CLIP2 (CAP-Gly domain containing linker protein 2)
- ARHGEF2 (Rho/Rac guanine nucleotide exchange factor 2)
- ATP2B4 (ATPase plasma membrane Ca2+ transporting 4)
- EGLN1 (egl-9 family hypoxia inducible factor 1)
- AFDN (afadin, adherens junction formation factor)
- L1CAM (L1 cell adhesion molecule)
- ESYT2 (extended synaptotagmin 2)
- SLC6A6 (solute carrier family 6 member 6)
- SQSTM1 (sequestosome 1)
- SH3BP2 (SH3 domain binding protein 2)
- ITPR3 (inositol 1,4,5-trisphosphate receptor type 3)
- HIP1 (huntingtin interacting protein 1)
- HNRNPA1 (heterogeneous nuclear ribonucleoprotein A1)
- NCOR2 (nuclear receptor corepressor 2)
- FAM219A (family with sequence similarity 219 member A)
- SOX9 (SRY-box transcription factor 9)
- ACTN4 (actinin alpha 4)
- PIEZO1 (piezo type mechanosensitive ion channel component 1 (Er blood group))
- TTC3 (tetratricopeptide repeat domain 3)
- ADAM19 (ADAM metallopeptidase domain 19)
- LAMC1 (laminin subunit gamma 1)

Decreased expression (100):
- GAPDH (glyceraldehyde-3-phosphate dehydrogenase)
- TMSB10 (thymosin beta 10)
- NAV1 (neuron navigator 1)
- S100A10 (S100 calcium binding protein A10)
- MAP1B (microtubule associated protein 1B)
- MT2A (metallothionein 2A)
- POTEF (POTE ankyrin domain family member F)
- LOX (lysyl oxidase)
- SAMD9 (sterile alpha motif domain containing 9)
- CD44 (CD44 molecule (IN blood group))
- IGFBP3 (insulin like growth factor binding protein 3)
- DCBLD2 (discoidin, CUB and LCCL domain containing 2)
- KCNQ5 (potassium voltage-gated channel subfamily Q member 5)
- IFIT3 (interferon induced protein with tetratricopeptide repeats 3)
- SPARC (secreted protein acidic and cysteine rich)
- MARCKS (myristoylated alanine rich protein kinase C substrate)
- CDH13 (cadherin 13)
- B2M (beta-2-microglobulin)
- HSP90AA1 (heat shock protein 90 alpha family class A member 1)
- RSAD2 (radical S-adenosyl methionine domain containing 2)
- SUCNR1 (succinate receptor 1)
- ZC3HAV1 (zinc finger CCCH-type containing, antiviral 1)
- IFITM3 (interferon induced transmembrane protein 3)
- PRSS23 (serine protease 23)
- RIGI (RNA sensor RIG-I)
- FN1 (fibronectin 1)
- ABL2 (ABL proto-oncogene 2, non-receptor tyrosine kinase)
- CACNA2D3 (calcium voltage-gated channel auxiliary subunit alpha2delta 3)
- MX2 (MX dynamin like GTPase 2)
- HSPB1 (heat shock protein family B (small) member 1)
- ADAMTS6 (ADAM metallopeptidase with thrombospondin type 1 motif 6)
- EXT1 (exostosin glycosyltransferase 1)
- HLA-B (major histocompatibility complex, class I, B)
- PFN1 (profilin 1)
- IFIT2 (interferon induced protein with tetratricopeptide repeats 2)
- SP100 (SP100 nuclear body protein)
- ISG15 (ISG15 ubiquitin like modifier)
- FTL (ferritin light chain)
- IFITM1 (interferon induced transmembrane protein 1)
- CSTB (cystatin B)
- ACTG1 (actin gamma 1)
- PLOD2 (procollagen-lysine,2-oxoglutarate 5-dioxygenase 2)
- TFPI (tissue factor pathway inhibitor)
- S100A6 (S100 calcium binding protein A6)
- ASPH (aspartate beta-hydroxylase)
- ABI3BP (ABI family member 3 binding protein)
- RPL28 (ribosomal protein L28)
- IFI16 (interferon gamma inducible protein 16)
- COL8A1 (collagen type VIII alpha 1 chain)
- LGALS1 (galectin 1)
- DIAPH3 (diaphanous related formin 3)
- DKK1 (dickkopf Wnt signaling pathway inhibitor 1)
- PARP14 (poly(ADP-ribose) polymerase family member 14)
- PPDPF (pancreatic progenitor cell differentiation and proliferation factor)
- HMGB1 (high mobility group box 1)
- SMC4 (structural maintenance of chromosomes 4)
- PLXNA2 (plexin A2)
- PKM (pyruvate kinase M1/2)
- CDK6 (cyclin dependent kinase 6)
- IFI6 (interferon alpha inducible protein 6)
- MEIS2 (Meis homeobox 2)
- SEPTIN7 (septin 7)
- EFNA5 (ephrin A5)
- DIRAS3 (DIRAS family GTPase 3)
- BRIP1 (BRCA1 interacting DNA helicase 1)
- IFIH1 (interferon induced with helicase C domain 1)
- S100A11 (S100 calcium binding protein A11)
- ZFP36L1 (ZFP36 like 1 zinc finger CCCH-type)
- RPS6 (ribosomal protein S6)
- SAMD9L (sterile alpha motif domain containing 9 like)
- SORBS2 (sorbin and SH3 domain containing 2)
- CDH2 (cadherin 2)
- ANXA2 (annexin A2)
- FNDC3A (fibronectin type III domain containing 3A)
- RTN4 (reticulon 4)
- RRM2 (ribonucleotide reductase regulatory subunit M2)
- SH3KBP1 (SH3 domain containing kinase binding protein 1)
- NEK7 (NIMA related kinase 7)
- LRRFIP1 (LRR binding FLII interacting protein 1)
- IL7R (interleukin 7 receptor)
- OASL (2'-5'-oligoadenylate synthetase like)
- TEAD1 (TEA domain transcription factor 1)
- PMP22 (peripheral myelin protein 22)
- VCL (vinculin)
- GLIS3 (GLIS family zinc finger 3)
- MBNL1 (muscleblind like splicing regulator 1)
- PDE4D (phosphodiesterase 4D)
- WARS1 (tryptophanyl-tRNA synthetase 1)
- RASAL2 (RAS protein activator like 2)
- OSMR (oncostatin M receptor)
- RPL35A (ribosomal protein L35a)
- CAV1 (caveolin 1)
- ARPC5 (actin related protein 2/3 complex subunit 5)
- CKAP4 (cytoskeleton associated protein 4)
- SEC61G (SEC61 translocon subunit gamma)
- SLC8A1 (solute carrier family 8 member A1)
- MKI67 (marker of proliferation Ki-67)
- CENPF (centromere protein F)
- VDAC1 (voltage dependent anion channel 1)
- HLA-C (major histocompatibility complex, class I, C)
